SMPD1
Homo sapiens, CM4AI KOLF21J CRISPRi Gene Perturbation Atlas, Harmonizome

Up-regulated genes (248):
ABCA12, ABCA9, ABO, ABRA, ACAA2, ADAM18, ADGRG3, AGR3, AGTR1, AKR1B15, ALDOB, ALDOC, ALPG, ANGPT4, ANKRD55, AP4B1, APBB1, APOA1, AQP1, ARK2C, ARMC12, ART1, ASPSCR1, ATOH8, ATP2B3,
B3GALT2, BMP7, BMP8B, BOLL, C15orf62, C1orf146, C20orf202, C3orf80, CACNG3, CALCA, CALHM5, CBLIF, CCDC27, CCDC50, CCL25, CD28, CEACAM19, CFAP300, CFAP65, CIB4, CITED1, CLCF1, CLDN9, CLNK, CLPSL1,
CNR2, CRYBB3, CXCL2, CXorf58, CYP3A4, DAW1, DBX2, DCST1, DDN, DDX5, DEFA5, DHH, DMTF1, DPYSL3, DSPP, E2F8, EBPL, EGFL6, ENTREP2, EPB41L2, EPHX1, ERFE, ESPN, FAAH2, FADS6,
FAM89B, FANCD2OS, FAXC, FBXW5, FCMR, FN3KRP, FOCAD, GABRA4, GABRR3, GAL3ST2, GALNT5, GATA1, GATA4, GCNT3, GIT2, GJA10, GLDC, GOLGA8H, GOLGA8K, GPAT2, GPR132, GPR149, GPR50, GPR75, GSTA1,
GUCY2F, H2BK1, HAL, HAP1, HAPSTR2, HDC, HES2, HIGD1C, HLA-E, HOXB3, ICAM5, IL1RN, IL4I1, INSM1, ISL2, ITGB3, IZUMO4, JTB, KCNE1, KIF25, KISS1, KLHL31, KLHL41, KRTAP5-11, LAMA2,
LGALS14, LMNTD1, LRRC10B, LRRC56, MAGEB2, MAGEC3, MAP3K19, MAP3K7CL, MC5R, MFSD6L, MGP, MIA3, MMS19, MRPS34, MSC, MUC6, MYO7B, MYZAP, NCCRP1, NECAP1, NEXN, NHLRC4, NIPSNAP3B, NMUR1, NOG,
NOTCH2NLB, NPFF, NR4A3, NRGN, ODAD1, OR10J1, OR2A14, P2RY13, P2RY8, PAX3, PAX6, PCDH1, PCDHGB3, PDZD7, PHGDH, PI4KA, PLB1, PLCL1, PLCZ1, PLEKHG7, PNPO, PODN, PPP4R3B, PROK2, PRSS54,
PRSS57, PSD2, PTH2, PTK6, PTPN20, PXT1, QRICH2, RABAC1, RAD9B, RAG2, RAP2A, RCAN1, RHAG, RHOJ, RNASE11, ROM1, SCNN1D, SEC24C, SERPINA11, SFN, SFRP5, SH3YL1, SLC10A6, SLC35D3, SLC6A18,
SLC7A11, SLC7A9, SMIM47, SNAI1, SNN, SPATA22, SPATA3, SPEM1, SQOR, SRSF2, SYCE3, TAS1R1, TBATA, TBX6, TBXT, TDRD9, TEX53, TFPI, THEM5, TIAM1, TLR8, TMEM100, TMEM196, TMEM86B, TMIE,
TMPRSS11A, TMPRSS5, TMPRSS7, TPH1, TPPP2, TRIM7, TSPAN16, TULP4, UBE2A, UBL3, UBR2, UFL1, UNC5B, USP40, VCAM1, WDR17, WNK4, ZAN, ZAR1L, ZFP92, ZNF625, ZNF835, ZNF98
